Organism: Homo sapiens
Source: Enrichr library LINCS L1000 Chem Pert Consensus Sigs
Set type: genes differentially expressed after treatment with a drug or compound
Resource: https://maayanlab.cloud/sigcom-lincs/#/Download

Up-regulated or higher (241):
JUN, WDR45, TBX3, CCNL1, ELOVL5, REL, RGS5, JMJD1C, RSRC2, RND3, NUP58, XPOT, TSC22D2, SERTAD2, MAFF, SAMD4A, MSX1, GADD45B, MTHFD2, NOTCH2NLA, CXCL1, NFKBIA, TTC17, RGS16, BAZ2B,
ATF4, EGR1, CHORDC1, TXNRD1, CREB5, RABGGTB, PSAT1, CEBPG, DDIT4, TES, JUNB, TNFAIP3, HMOX1, RELB, GEM, STAM, TNFAIP2, ANXA1, ASS1, ARMCX3, NFIL3, CSRP1, SERPINH1, DDIT3, DKK1,
SLC3A2, TRIB3, NR4A2, SMOX, SLC2A3, CDK17, MMP11, COL6A2, RLF, ZNF140, GCLM, ABCA8, ANKRD12, CEBPB, ELOVL1, PELI1, SCD, KLHL24, WAC, SPAG9, CXCL8, DNAJB4, ZCCHC8, TRIB1, CNPY3,
HSPB8, IER3, HSPA6, HSPA2, PFKFB3, SLC7A1, RIPK2, SLC7A5, MYC, INSIG1, LPP, BRD4, HSPA1A, MICAL2, DDX21, ASNS, HBP1, DEPP1, FOXO3, PPP1R15A, ABCB1, PMAIP1, PTX3, KLF6, OSER1,
ISG20, FOSL2, FOXO1, INHBA, PELI2, HMGCS1, VEGFA, ARHGEF2, ITCH, GABARAPL1, ZNF165, ARMCX1, FOS, TXNL4B, GPM6B, JUND, CBS, CXCL3, LPAR1, SEL1L3, SERPINB2, SELE, PCK2, MT1M, SERINC1,
CHI3L2, SPART, CD55, KDM6B, ADM, PNRC1, ARID4B, CDKN1A, SLC38A2, SLC7A11, IL6, CRYAB, UPP1, STC2, ZNF410, ZFP36L1, ATF3, GADD45A, KRT19, TNFAIP6, TOB2, RGS2, TGIF1, CHAC1, SMURF2,
FOSB, AKR1C3, ZEB2, TNFRSF10B, LCN2, EIF2S2, IER5, CSGALNACT2, MAP7, DUSP5, KLF2, RGCC, KLF11, KLF7, MSMO1, HSPH1, CHIC2, MCL1, RHOB, NR4A1, FN1, DNAJB1, TIPARP, ZFP36, EIF5,
ENPEP, SLC35F2, BRD2, ARG2, SAT1, CXCL2, AKR1C2, SQSTM1, PHLDA1, ATP2B1, DNAJB9, GABPB1, DUSP6, EIF2AK3, RIOK3, NUPR1, AZGP1, AKR1C1, DUSP4, CLU, ZBTB10, MMP1, CCL2, CLIC4, BAG3,
GULP1, BTG2, DNAJB2, HSPA13, CRISPLD2, MGP, TSC22D3, HSPA5, LARP6, CTH, BTG1, XBP1, TBC1D15, MAP1LC3B, EIF1, GTPBP2, MMP7, IFRD1, PPM1B, ADAMTS1, LMO4, HSP90AA1, S100P, PTGS2, GPRC5A,
IFI27, FOSL1, HIVEP1, PLK2, PHGDH, NNMT, TSC22D1, BCL6, GDF15, HERPUD1, F3, HBEGF, IER2, RNMT, NAMPT, PIGA

Down-regulated or lower (246):
SRSF1, F13A1, PRKCB, DAPK1, ADA2, SLC1A1, NFATC3, SUSD4, FERMT1, MDH1, PIK3C2B, LIPA, EPCAM, GINS1, WASF1, ALDH1B1, SDC2, NLRP2, CA12, TRIM14, TXNL4A, RASSF7, NR2F1, IDH2, LGR4,
CCR5, SMARCD3, INA, ALB, NAAA, FASTKD1, TFDP1, TMSB15A, TOP2A, CXADR, CHCHD7, NDUFB6, TBC1D9B, CRMP1, TARDBP, CETN2, CTSC, SUCLG2, NDUFA8, ATP1A1, TCFL5, RAB40B, ROBO1, ERLIN2, GOLM1,
TFF3, DHRS11, UBE2N, SLC25A14, SH3BP4, ZNF185, IMP3, PAN2, CXCL9, MYB, SCAMP1, SMYD2, TMEM164, GTF2I, PAK1, CEACAM1, SNRNP25, METRN, MAB21L2, PCSK6, NMU, PIP4K2B, CDK2, CTSV, LAGE3,
RPS6KA1, PEX11B, CD53, HOXC6, ARB2A, B4GAT1, DMD, NSG1, EML4, MCM4, ITM2C, ASCL1, LGALS3BP, PTMS, PGAP2, POP5, BCL11B, CLIC5, SMC1A, ATP5F1B, COL8A1, MIPEP, SERPINE2, DSCC1, HDAC1,
SIGMAR1, LANCL1, HSD17B4, KIF20A, MCOLN1, HPGD, EPHX2, ASRGL1, HLA-DPB1, GOLGA8A, ICMT, SUZ12, C1QA, CDA, PDHB, NPTX2, EI24, IQGAP2, COX16, NUDT1, KDELR1, IGSF3, PDZK1, THY1, PLGRKT,
PLEK, ALDH3B2, TPGS2, C1QB, RANBP6, SLC26A3, EXOC5, PCNA, PLCB3, SLC67A1, POLR2L, TYRP1, POLR3K, TAF9B, FGFR3, LIG1, SOX11, JAG2, OXTR, DLG3, RAG1, APIP, TGFB1, FARP1, CCL5,
MARCKSL1, UGP2, CYFIP1, PDE6D, OLFM1, S100A8, BMI1, CRIP2, RAB4A, OIP5, ESRP2, CALD1, SORL1, PMEL, PRIM1, SPCS1, RARRES2, MAPKAP1, FUCA1, PPP5C, DCXR, NDUFA7, RRS1, EIF2AK1, GINS2,
TOX3, HOXC10, DSP, FKBP5, AK4, CDCA4, NFE2L3, SLC25A4, CDH1, RIDA, ADCY9, SEMA3F, ERMP1, BAD, ATP5MC3, PLK1, MCCC2, CYFIP2, PHC1, PXMP2, SH3BGRL, NTS, TMEM45A, DLGAP5, CA2,
TGFBR2, DHFR, PBK, GALNT2, TCTN3, GAMT, LRP4, NREP, CANT1, NHERF1, CD9, VDAC1, TEX2, EIF5A, PUF60, DHRS1, ANOS1, CRYBG1, TIMM9, DAG1, PBX3, SLC37A4, FHOD3, SALL2, EPB41L4B,
MST1, ATP5MC1, CCNF, SPINK5, DEFA4, PIN1, NAT1, HSDL2, SCNN1A, PKP2, RBBP4, TMEM106C, ZDHHC6, GATM, CPVL, UGT2B17, THAP11, RAD51C, SKP2, CYP2E1, CYC1

Gene set: I-606051
